Set: bemegride-3051
Species: Homo sapiens
Database: Harmonizome dataset CMAP Signatures of Differentially Expressed Genes for Small Molecules
Set type: small molecule perturbation
Association: gene-small molecule associations by differential expression of gene following small molecule perturbation
Measurement: gene expression by microarray

Increased expression (99):
ABHD8 ACSM1 ADAM12 ADCY1 APBA1 ATP4A BAZ2A CACNG4 CALD1 CAVIN1 CCDC9 CDC25C CDH10 CHD5 CHRNB3 CLUL1 CNNM2 CNOT3 COL1A2 COL6A1 CSPG4 CTDSPL DAAM2 DCHS2 DDR1-DT
DOK5 EDA EGLN3 ELF5 EMC3 EPB41L1 EPHA4 EPHB3 ESR1 EXPH5 FHL1 FOXJ1 GABARAPL1 GABARAPL3 GAL3ST4 GJA4 GJA8 GPATCH4 GPC1 GPR157 GPR20 GPR6 GSTT4 GTPBP1 H1-6
HAAO IL6ST IMPG2 KCTD17 KIFC3 KLF5 KLK5 KLK7 KRT14 LHX2 LRRC17 LTBP3 MEG3 MTHFR MYH11 NECTIN1 NID1 NR2E3 OVOL2 PCSK5 PDE1C PEG10 PI4K2A PLAAT4 PLN
PTCRA PTGER1 RAB26 RTEL1 SCAND2P SCNN1D SERHL2 SH3BP1 SI SLC11A1 SLC5A1 SLC7A8 SPEF1 ST6GALNAC2 TBC1D2 TESMIN TNKS TRAPPC9 TRPM3 TYMP ZNF276 ZNF446 ZNF507 ZNF783

Decreased expression (96):
ABI3BP ACOX2 AP5S1 APBB1IP APOC4 APPL1 ARMCX4 BCAR3 C8A CCL20 CD70 CELP CFAP69 CFP CLCF1 CROT CRY1 CYP2W1 DHRS9 EEF1A2 EXO5 FAABTP FBXL7 FER FMOD
FOXRED2 FRS3 GNG4 GTF2IRD1 H1-5 H2AC13 H2AC14 H2BC15 H3C8 HNRNPA3P1 HOXB9 HOXC8 IBSP IFT140 IGFBP2 INHBA KCNK5 KRT31 LIME1 LRRK1 LTBP2 MANSC1 MBL1P MICA MOCS3
MRAS MRPL44 NCS1 NINJ2 NPFFR1 P2RY11 PAK1 PARP16 PBOV1 PDE12 PDE6C PIR PPP4R3B PROCR RAB17 RAC3 RECQL4 SALL2 SHARPIN SHPK SLC16A2 SLC16A6 SLC17A2 SLC7A7 SP1
SULT1A2 TAF13 TASP1 TBXAS1 TDRD3 TM7SF2 TMEM242 TRPS1 TSC22D4 TTLL1 UAP1L1 USP5 XYLT2 ZBTB38 ZDHHC14 ZKSCAN8 ZNF215 ZNF286A ZNF428 ZNF668 ZNF768
